CPC006 MCF7 24H-tpca-1-10.0
Homo sapiens, Enrichr library LINCS L1000 Chem Pert

Set type: genes differentially expressed after treatment with a drug or compound
Resource: https://clue.io/

Up-regulated or higher (69):
- ABHD6 (abhydrolase domain containing 6, acylglycerol lipase)
- ABI2 (abl interactor 2)
- ADCY9 (adenylate cyclase 9)
- ADCYAP1 (adenylate cyclase activating polypeptide 1)
- ADH5 (alcohol dehydrogenase 5 (class III), chi polypeptide)
- AGRN (agrin)
- APOE (apolipoprotein E)
- ARL4A (ARF like GTPase 4A)
- ATP2B1 (ATPase plasma membrane Ca2+ transporting 1)
- ATP2B3 (ATPase plasma membrane Ca2+ transporting 3)
- BLCAP (BLCAP apoptosis inducing factor)
- BLK (BLK proto-oncogene, Src family tyrosine kinase)
- BMP7 (bone morphogenetic protein 7)
- BRD3OS (BRD3 opposite strand)
- CAPN1 (calpain 1)
- CAPN10 (calpain 10)
- CCDC144A (coiled-coil domain containing 144A)
- CCND2 (cyclin D2)
- CEBPZ (CCAAT enhancer binding protein zeta)
- CHD8 (chromodomain helicase DNA binding protein 8)
- COPZ1 (coat protein complex I subunit zeta 1)
- CTAGE11P (CTAGE family member 11, pseudogene)
- CYP2E1 (cytochrome P450 family 2 subfamily E member 1)
- DDB2 (damage specific DNA binding protein 2)
- DGCR6L (DiGeorge syndrome critical region gene 6 like)
- DYNC1LI2 (dynein cytoplasmic 1 light intermediate chain 2)
- EI24 (EI24 autophagy associated transmembrane protein)
- ELAVL2 (ELAV like RNA binding protein 2)
- ENC1 (ectodermal-neural cortex 1)
- EPN2 (epsin 2)
- ESM1 (endothelial cell specific molecule 1)
- FBXO24 (F-box protein 24)
- FOXC2 (forkhead box C2)
- FUBP1 (far upstream element binding protein 1)
- GAR1 (GAR1 ribonucleoprotein)
- HEXA (hexosaminidase subunit alpha)
- HTR3A (5-hydroxytryptamine receptor 3A)
- ICAM2 (intercellular adhesion molecule 2)
- IL6ST (interleukin 6 cytokine family signal transducer)
- ITCH (itchy E3 ubiquitin protein ligase)
- ITGA8 (integrin subunit alpha 8)
- JAG2 (jagged canonical Notch ligand 2)
- KBTBD2 (kelch repeat and BTB domain containing 2)
- LPCAT4 (lysophosphatidylcholine acyltransferase 4)
- MARS1 (methionyl-tRNA synthetase 1)
- NPRL3 (NPR3 like, GATOR1 complex subunit)
- NR0B1 (nuclear receptor subfamily 0 group B member 1)
- NR0B2 (nuclear receptor subfamily 0 group B member 2)
- NR4A3 (nuclear receptor subfamily 4 group A member 3)
- NVL (nuclear VCP like)
- ODR4 (odr-4 GPCR localization factor homolog)
- PLS1 (plastin 1)
- PNP (purine nucleoside phosphorylase)
- PRPH (peripherin)
- PTPRC (protein tyrosine phosphatase receptor type C)
- RAD50 (RAD50 double strand break repair protein)
- RELB (RELB proto-oncogene, NF-kB subunit)
- SOS2 (SOS Ras/Rho guanine nucleotide exchange factor 2)
- STXBP1 (syntaxin binding protein 1)
- SUGCT (succinyl-CoA:glutarate-CoA transferase)
- SZRD1 (SUZ RNA binding domain containing 1)
- TADA3 (transcriptional adaptor 3)
- TAF1A (TATA-box binding protein associated factor, RNA polymerase I subunit A)
- TAX1BP1 (Tax1 binding protein 1)
- TCP11L1 (t-complex 11 like 1)
- TRPM3 (transient receptor potential cation channel subfamily M member 3)
- UBQLN2 (ubiquilin 2)
- WSB1 (WD repeat and SOCS box containing 1)
- ZNF451 (zinc finger protein 451)

Down-regulated or lower (38):
ABHD5 ACTR5 ALOX12 ANKRD36BP2 ANXA5 APAF1 AQP9 ARHGDIB ASB1 ATP6V1D BACH1 BCAR3 CASP10 CDH18 CDK10 CEP57 CEP85 COL4A6 ECEL1 EGFR FERMT2 FLJ11292 FXYD3 GFI1B GPX7
ITGB5 MROH9 MYL9 NMT1 OXCT1 PGM1 RPN1 SATB1 TFDP1 TIMM17B TSPOAP1 VAT1 WASF3
